Modules of co-essential genes from genome-wide CRISPR screens of cancer cell lines (Wainberg and others, 2021)
Organism: Homo sapiens
Each line gives the genes, then the name.

CASD1, FGF7, ISCA1, TAS2R50, THAP9, ZNF117, ZNF519, ZNF721 -> Module 1880
C2orf76, CCDC91, CLEC7A, KLRF2, LRRC70, MGST3, OCLM, SAR1B, SH3GLB1, SLCO1B1, TAS2R31, TAS2R50, UGT3A1, ZNF354A, ZNF586, ZNF729 -> Module 1881 (enriched for detection of chemical stimulus involved in sensory perception of bitter taste)
MYLIP, OR51M1, PABPC3, PCDH20, ZNF780A -> Module 1882 (enriched for actomyosin structure organization)
ARL5A, NPVF, PRMT9, UBXN2A, ZNF781 -> Module 1883 (enriched for membrane fusion)
ACSBG2, AES, ANKRD24, APC2, ATCAY, C19orf10, C19orf26, C3, CATSPERD, CELF5, CSNK1G2, DENND1C, DIRAS1, EMR1, FUT3, FUT5, FUT6, KDM4B, KISS1R, LRG1, MOB3A, MPND, NMRK2, NRTN, OR7D4, OR7G1, P2RY11, PLIN3, PLIN4, PSPN, SAFB2, SCAMP4, SEMA6B, SGTA, SHD, SLC39A3, TJP3, TLE2, TNFSF14, TRIP10, UBXN6, UQCR11, VAV1, ZNF554, ZNF555, ZNF556, ZNF562, ZNF77, ZNF812 -> Module 1884
C4orf51, CLDN24, ETFDH, KLHL2, OTUD4, RXFP1, SAV1, SNX25, TRIM60, TRIM61, UCP1, VEGFC, WDR17, ZNF827 -> Module 1885 (enriched for protein-containing complex scaffold activity)
APOBEC2, IRAK4, PUS7L, RPAP3, SLC38A4, SSH1, ZNF836 -> Module 1886
ANKAR, ASNSD1, B3GALT1, C2orf88, CALCRL, DIRC1, FAM171B, FSIP2, HOXD8, PPP1R1C, RAPGEF4, SCN7A, SCRN3, ZNF845, ZSWIM2 -> Module 1887
C2orf76, CDKL3, FAIM, LRRC70, MGST3, NSUN6, OCLM, PARP15, PARPBP, SAR1B, SERPINB7, TAS2R50, TEX30, UGT3A1, ZNF586, ZNF846 -> Module 1888
EOMES, LDB1, LHX1, PYGO2, SSBP3, SSBP4, ZNF90 -> Module 1889 (enriched for RNA polymerase II activating transcription factor binding)
BATF3, FMN2, MTUS2, NFASC, OR2D2, SLC41A1, ZP4 -> Module 1890
BIRC6, COPS4, DNAJC7, HECTD1, KCMF1, PPP1R15B, UBA6, UBR4, USP19, VCPIP1, ZRANB1 -> Module 1891 (enriched for protein K48-linked deubiquitination)
DOCK3, NXPE2, REM2, TGM4, ZSCAN4 -> Module 1892 (enriched for calcium channel regulator activity)
